Wiz Anchors Loops Define GSE137271 1
Mus musculus, Enrichr library RNAseq Automatic GEO Signatures Mouse

Study: GSE137271
Set type: genes differentially expressed between conditions of a GEO RNA-seq study

Up-regulated or higher (250):
Prkaa2 Snx9 Lyn Niban2 AI464131 Prkg1 Shisa5 Gnptab Nhsl2 Bag2 Ephb3 Rgl1 Robo1 Gnai2 Cemip Pcgf5 Gas6 Dab2 Atp6v0a1 Gpx3 Tmem144 App Pxdn Sirt2 Tpcn1
L3mbtl3 Adora1 Pxk Amot Flt1 Slc66a1 Fhl1 Eva1a Epas1 Entrep1 Sh3tc2 Fez2 Adgrf5 Rasd1 Tgfbrap1 Runx1 Lama1 Tcf23 Loxl2 Lamb1 Elfn1 Tpp1 Slc35f5 Fgf10 Flrt3
Akr1c12 Gaa Egflam Frmd4b Mttp Lrp2 Tex264 Col4a2 Rcan1 Hnf4a Tcn2 Cst3 Ihh Cobll1 Sparc Itm2b Cachd1 Bcr Sord Tax1bp3 Mdk Eps8 Spink1 Irf4 Pik3ap1
Lhfpl2 Oat Spns2 Clcn5 Rhpn1 Mgat1 Fgfr2 Efna3 Cpeb4 Col4a1 Ctsb 2810459M11Rik Plod2 Rmc1 Nrg2 Ctsz Plekha6 Bmp6 Scube2 Adgrg6 Colgalt1 Man1a2 Ggta1 Edn3 Stx7
Pros1 Crtc3 F2r Pcbd1 Gns Fgfr3 Gfpt1 Creb3l2 Klhl2 Ugt1a7c Ctsc Rab31 Pdlim4 Gpc3 Nostrin Kctd10 Foxa2 Nid2 Mvb12b Hnf1b B4galt1 Retreg1 Acox1 Tspan14 Frmd4a
Cat Nrg1 Dgkk Dnajc3 Ubqln2 Pakap Cited2 Slc38a12 Cubn Elovl1 Serpinh1 Cyp26a1 Pdgfra Rnf130 Sox7 Lrrc1 Lamc1 P3h2 Foxq1 Fabp3 Plod3 Lrpap1 Bend5 Sfmbt2 Atp6ap1
Tfec Fgfr4 Rin3 Pdcd6ip Ctsh Dram1 Agpat4 P4ha2 Adam15 Nedd9 Ubash3b Lamp1 Glul Trpm6 Pepf Stard8 Gata4 Ctsa Habp2 Col27a1 Slc39a8 Cdh6 Nfxl1 Sh3d19 Tmem51
Bmp2 Srgn Timd2 Zfpm1 Dcbld1 Pla2g12b Zswim8 Lrrc8c Galnt10 Nherf4 Pgm1 Podxl Slc44a3 Adam19 Me1 Rab3il1 Rnaset2a Reep5 Tyro3 Igf2r Ankrd33b Nxf7 Sh3pxd2b Vamp8 Selenop
Nherf1 Pth1r Bmper Gba1 Hexa Myo6 Efhd2 Cotl1 Gpr39 Rab11fip5 Sox17 Mmp15 Cd63 Plbd1 Smarca2 Slc4a2 Greb1l Hkdc1 Dpp4 Glmp Alyreffm4 Lipa BC025446 Ctsl Pcdh19
Ckap4 Fhdc1 Ttc7 Synj1 Gata6 Oplah Adam10 Kalrn Mfsd1 Tfpi Gdpd5 Galnt2 Myo5b Gask1b Plscr1 Amn Prdm6 AA986860 Glrx Efnb1 P4ha1 Lgmn Klb Clip2 Ptpn13

Down-regulated or lower (250):
Msln, Tpm1, Brme1, Rasa4, Gm3052, Aire, Sox15, Tdrd12, Mmrn2, Ubxn2a, Rhcg, Nt5e, Ooep, Ddx3y, Cald1, Acta1, Zfp991, Grb10, Tex11, Asb16, Acap1, Gm42927, Mageb16, Nlrp5-ps, Egfr,
Gm5784, Syce1, Pmp22, Zfp985, Tmem40, Crabp1, Vmn2r55, 4930447C04Rik, Abcb1a, Lamc2, Cpsf4l, Lgals3, Nab2, Tmem217b, Klk8, 2410137M14Rik, Prr19, Gm4631, Tex15, Gm11839, Rex2, Mael, Ddx43, Sycp1, Zfp518a,
Gm17132, Porcn, Zfp125, Dmrtc1c1, Zcwpw1, Cphx1, M1ap, Bcl6b, Dmrt1, Styxl2, Ahnak, Fermt3, Itgb4, Ccn4, Reg2, Scube3, Dmtn, Ppp2r2c, Spn, Gpat2, Fancl, Nmnat2, Zfp607b, Dennd1b, Il34,
Gm42857, Tle7, D1Pas1, Jph2, Gpa33, Adgrd1, Gm42669, Gm21411, Rigi, Pnma5, Crocc2, Rpl10l, Slc4a5, Col17a1, Zik1, Pmm1, Hsd17b14, Tex19.1, Clca3b, Stk31, Hsf2bp, Zfp534, Hormad1, Sfn, Dmrtc1c2,
Rinl, Or51ab3, Ttll6, Pecam1, Cntnap3, Ccdc121, Zfp987, Cdyl2, Dppa5a, Acsbg2, Gm38356, Mcf2, Zfp978, Mlana, Arl14epl, Mov10l1, Cth, Caps2, Foxn4, Sohlh2, Tex14, Hhip, Nfatc2ip, Ssc4d, Gm37102,
Klhl13, Plekha4, Zfp998, Nanog, Acta2, Zscan5b, Sned1, Steap3, Gm4779, Mdga1, Wiz, Uchl1, 2210409E12Rik, Tagln, Itgal, Anxa3, GM21897, Mageb10-ps, Pign, Tcl1, Hck, Meioc, Rbms1, Gata3, Zfp600,
Rhox1, H2-M6-ps, Ndufb11b, Shank1, Zfp951, Hormad2, Niban1, Rnf17, Accsl, 1700030C10Rik, Rpl39l, Dnmt3l, Gm14444, Gm16411, Fam25a, Zfp936, Fmr1nb, Gm43540, Gm17131, Mapt, Ankrd35, Stra8, Zfp992, Zfp229, Zfp981,
Tpk1, Slc11a1, Dazl, Phlda2, Zfp982, Nuggc, Ccdc88b, GM21962, Csf1, Vwa3b, Trim23, Cacna1a, Vgf, Galnt6, Gstp2, Mkrn3, Stag3, Tnfrsf19, Spata31d1b, Gm10330, Gm45038, Acsbg3, Magea9, Irag2, Mcl1,
Usp26, 8030474K03Rik, Gm3164, Gdf15, Sema3e, Zfp993, Zfp268, Mtus2, Edn1, Fgf4, Gm45105, Krt17, Gm13147, Hsp90aa1, Zfp989, Sgk2, AI481877, Eif2s3y, Nuak1, Mageb4, Ttpa, Vamp7, Plac9, Oas1g, Gli1,
Smarca5-ps, 5730507C01Rik, Zfp488, Csn3, Ech1, Zfp980, Nodal, Nxt2, AC182748.3, Fkbp6, Smim40-ps, Shisa7, Calcoco2, Sin3a, Pla2g1b, Zfp264, Septin1, Stat6, Gm13230, Tuba3a, Gm3411, H2-T13, Catsperz, Gm3973, Gm8935
